SRSF12
Homo sapiens, CM4AI KOLF21J CRISPRi Gene Perturbation Atlas, Harmonizome

Up-regulated genes (285):
AANAT ABCA13 ABCA4 ABHD15 ABTB1 ACLY ACTL6B ADAM8 ADGB ADRB2 AIRE ALAS2 ALKBH6 AMDHD1 ANGPT4 ANKS4B AOC1 AOC3 AP1M2 AQP8 ARHGAP15 ARHGAP24 ARHGDIG ARIH1 ASAH2
ASIC4 ASZ1 AVPR1A BCL2L2 BMP2 BOD1L2 BSND BTBD19 BTC BTNL9 C1orf141 C2CD2L C5AR1 CACNA1F CACNA2D4 CALM1 CAPN9 CCDC13 CCDC158 CCL3 CCT4 CD160 CD5 CD68 CD96
CDK12 CDK20 CDK3 CDKL4 CDKN2A CFAP43 CFAP97D2 CFL2 CHRFAM7A CHRM1 CHRND CIST1 CLCNKB CLEC20A CLNK CNIH1 CNTF COL5A3 COX11 CPD CRB2 CTF1 CXCL14 CXCL16 CXCL2
CXorf58 CYP27B1 CYP2C8 CYRIA DAO DNAH8 DPP3 DPPA3 DPRX DRICH1 DUSP13B DYNAP EBF3 EBP EEF1D EFNA3 EID2 EIF2B4 EIF4E1B ENPEP EPHA10 EPHX4 ETV3 ETV3L EXOC3L2
EXOSC7 EXT2 F7 FAM24B FGFBP2 FMO5 FOXG1 FUNDC1 GCSAM GIPR GNMT GNRH1 GPR12 GSTT2 H2AC21 HELZ2 HEY1 HGD HGS HLA-DOB HSPB6 IFIH1 IFITM2 IFNE ILDR1
INHBC IQANK1 IQCC ITGB6 KAT5 KCNF1 KCNH3 KCNK10 KCNK4 KCNN4 KCNS1 KCTD4 KIAA0586 KLF8 KRTAP5-2 LCN2 LEF1 LGALS9 LGR5 LONRF3 LRRC73 MAPRE1 MAS1 MC1R MEOX2
MFSD1 MIS12 MMP12 MT1F MTMR11 MYBPHL MYC NAA80 NANOGP8 NBPF8 NCCRP1 NHLRC1 NIBAN3 NLRP14 NLRP2B NPPC NR1I2 NUBP1 OBSCN OCM2 OLIG1 OOSP3 OR56A4 OTOF PABPC1L2B
PCMT1 PDE7B PEBP4 PEX11G PKIB PLA2G10 PLA2G4E PLAAT4 PLCH2 PLCZ1 PMPCA POMC PPIF PPP1R36 PRG4 PROB1 PROC PRR19 PRRT4 PSMB1 PTX3 RANBP17 RAPGEF3 RARA RASSF9
RBM20 RBM8A RBX1 RCAN1 RDH11 RFK RHCG RHOJ RNF113B ROPN1L RPL5 RPS14 SCN2B SDSL SEPTIN2 SEPTIN5 SETDB2 SH2D7 SHD SHOX2 SIAH3 SIGLEC15 SIM1 SLC11A1 SLC16A6
SLC22A16 SLC22A9 SLC25A34 SLC34A3 SLC35A2 SLC6A3 SLFN12L SLITRK1 SMARCC1 SMCHD1 SMIM31 SP3 SPAM1 SPDYE21 SPDYE2B SPESP1 SPINT2 SPPL2A SRL SSB STRIT1 TACSTD2 TBC1D12 TEX11 TFEB
THEM5 TINF2 TLE6 TLR3 TMEM154 TMEM179 TMEM218 TMIE TNFRSF11B TNFSF13B TNR TP53INP2 TRAK2 TRIM60 TRPM8 TSNARE1 TXLNB U2AF1 UBA2 UCHL5 UCP3 VIL1 VPREB3 VSTM1 WNT9B
YIPF5 ZAN ZBTB7B ZNF134 ZNF326 ZNF436 ZNF471 ZNF705D ZNF845 ZNF98
